Gene list: CPC006 A375 24H-BRD-K92301463-10.0
Species: Homo sapiens
Database: Enrichr library LINCS L1000 Chem Pert
Set type: genes differentially expressed after treatment with a drug or compound
Resource: https://clue.io/

Up-regulated or higher (50):
ART1, FOXC2, GABRR2, MSX1, AASS, MTERF3, KLHDC8A, GPAA1, DSP, FUT1, P4HA2, ABAT, KRT4, CCND2, ELK4, MPP3, AMZ2, FBXO9, TGFB2, DCAF6, ODR4, IGHM, NR0B2, PPP2R5D, NABP1,
AP1S1, B3GALT1, EI24, PTK2B, ZNF512B, ABCA1, ARHGDIA, BTBD3, KANSL2, NR0B1, CDHR1, ESR1, H2BC8, ERLIN1, GNL3L, APOE, SMNDC1, LILRB3, BNC2, MPZL1, BAHCC1, SYNGR3, APBB2, PMM2, IL16

Down-regulated or lower (57):
- ARHGAP22 (Rho GTPase activating protein 22)
- BFAR (bifunctional apoptosis regulator)
- MELK (maternal embryonic leucine zipper kinase)
- ASMT (acetylserotonin O-methyltransferase)
- ADH5 (alcohol dehydrogenase 5 (class III), chi polypeptide)
- BCL6 (BCL6 transcription repressor)
- KCNN2 (potassium calcium-activated channel subfamily N member 2)
- COCH (cochlin)
- COL19A1 (collagen type XIX alpha 1 chain)
- GABBR1 (gamma-aminobutyric acid type B receptor subunit 1)
- PTPN1 (protein tyrosine phosphatase non-receptor type 1)
- ZNF451 (zinc finger protein 451)
- INPP4A (inositol polyphosphate-4-phosphatase type I A)
- HFE (homeostatic iron regulator)
- RMC1 (regulator of MON1-CCZ1)
- HSPB1 (heat shock protein family B (small) member 1)
- DLD (dihydrolipoamide dehydrogenase)
- GNB5 (G protein subunit beta 5)
- HCG4B (HLA complex group 4B)
- PPP1R7 (protein phosphatase 1 regulatory subunit 7)
- NRXN2 (neurexin 2)
- TMEM97 (transmembrane protein 97)
- DHRS12 (dehydrogenase/reductase 12)
- CPS1-IT1 (CPS1 intronic transcript 1)
- ZNF862 (zinc finger protein 862)
- PEBP1 (phosphatidylethanolamine binding protein 1)
- RADX (RPA1 related single stranded DNA binding protein, X-linked)
- ATG12 (autophagy related 12)
- CDC14A (cell division cycle 14A)
- CEACAM1 (CEA cell adhesion molecule 1)
- CSPG4 (chondroitin sulfate proteoglycan 4)
- ZNF821 (zinc finger protein 821)
- CALCRL (calcitonin receptor like receptor)
- CPS1 (carbamoyl-phosphate synthase 1)
- BNC1 (basonuclin zinc finger protein 1)
- POU4F2 (POU class 4 homeobox 2)
- RPL23AP7 (ribosomal protein L23a pseudogene 7)
- CD69 (CD69 molecule)
- NDUFS3 (NADH:ubiquinone oxidoreductase core subunit S3)
- ANO10 (anoctamin 10)
- GYG2 (glycogenin 2)
- ZNF83 (zinc finger protein 83)
- DHRS2 (dehydrogenase/reductase 2)
- NALF2 (NALCN channel auxiliary factor 2)
- PRDM2 (PR/SET domain 2)
- CCHCR1 (coiled-coil alpha-helical rod protein 1)
- ADRB3 (adrenoceptor beta 3)
- NPRL3 (NPR3 like, GATOR1 complex subunit)
- ATF7IP (activating transcription factor 7 interacting protein)
- CSNK2A1 (casein kinase 2 alpha 1)
- POU4F3 (POU class 4 homeobox 3)
- AKT1 (AKT serine/threonine kinase 1)
- PIGB (phosphatidylinositol glycan anchor biosynthesis class B)
- GCAT (glycine C-acetyltransferase)
- AREG (amphiregulin)
- FZD7 (frizzled class receptor 7)
- EBP (EBP cholestenol delta-isomerase)
